Silenced gene: LMAN1
Species: Homo sapiens
Database: CM4AI KOLF21J CRISPRi Gene Perturbation Atlas, Harmonizome

Up-regulated genes (222):
ACSL5, ACSM4, ADORA3, ADTRP, AGXT2, ALDH3B2, ALOX5AP, ANKRD34A, AOC3, APP, ARAP3, ARHGEF10L, ARHGEF38, ATF4, ATOH8, BABAM2, BTBD16, BTBD19, BTNL9, C11orf91, C11orf96, C18orf63, C1orf216, C22orf31, C5orf46,
C8orf90, CALHM6, CAMK2A, CARMIL1, CCER2, CCNB2, CCR7, CD22, CD34, CEACAM20, CEBPD, CENPK, CENPQ, CFAP97D2, CHCHD10, CHST5, CLEC3A, CLIC5, COMP, COPZ1, CTXN3, CYP2A6, CYP2C18, CYP4A22, DGAT2L6,
DHPS, DIPK1C, DNAAF1, DNAH8, EIF3C, ELAVL4, ENOX2, EPX, ERVV-2, EXOC3L1, FAM181B, FGF13, FIMP1, FPR1, FSHR, GIPC3, GNG5B, GOLGA8H, GOLGA8T, GP1BB, GPR84, GPRASP1, GRAP2, GRK6, GTF2H1,
H2AC15, H3C13, HAMP, HAPSTR2, HBA2, HBG2, HCRT, HES2, HHEX, HKDC1, HSPB9, IL17RC, IL9, IMPDH1, INHBC, ISLR, ITGA11, ITGB2, KBTBD4, KCNB1, KCNK15, KISS1, KLF2, KLK11, KLK4,
KLK7, LCP2, LOC107986837, LPL, LRRC43, LRRN4, LTF, LY6G6D, LY6K, MAB21L3, MAGEB17, MAK16, MFAP4, MUC1, MUC20, MUCL3, MYEOV, MYH6, MYL10, MYO1D, MYO1G, MYOM3, NDP, NKD2, OARD1,
OC90, OR14A2, OR2A1, OR9Q1, PAX5, PAX7, PCDHGB4, PDK1, PECAM1, PITX3, PNMA6F, PNMA8C, POLD3, PRR18, PRR23C, PRR3, PRSS37, PRTN3, PTP4A1, RAD50, RANBP2, RASGRP3, REP15, RNASE9, RNF113B,
RNF39, SAMD5, SARDH, SCARA5, SCRT2, SDR16C5, SDS, SENP5, SHD, SLAMF6, SLC17A3, SLC22A11, SLC28A2, SLC2A5, SLC45A2, SLC5A1, SLC5A11, SLC6A13, SMIM41, SMPX, SNRPD2, SP7, SPATA22, SPATA25, SPEF1,
SPI1, SPX, SQOR, STING1, SUPT3H, SYCP1, SYTL5, TAF15, TAF1C, TDRD10, TEX13B, TGM3, TGM6, THPO, TLK1, TLR6, TMC2, TMEM132C, TMEM225B, TMEM45B, TMEM91, TMPRSS15, TOX3, TPBGL, TRAF4,
TSSK4, TTR, TUBA1B, UGT1A8, ULBP1, UPK1A, USH2A, USP51, VAV1, VIT, VSIR, WDR53, XPNPEP2, ZAR1L, ZBTB42, ZC3HC1, ZDHHC16, ZFP92, ZFR2, ZMYND12, ZNF573, ZNF843
